PTHLH
Homo sapiens, Enrichr library LINCS L1000 CRISPR KO Consensus Sigs

Set type: genes differentially expressed after knockdown, knockout, mutation or overexpression of the named gene
Resource: https://maayanlab.cloud/sigcom-lincs/#/Download

Up-regulated or higher (250):
CAPRIN1, ZFAND1, ERGIC2, S100A8, AP1S1, NRN1, TOMM20, MAGEA6, FOXG1, TFPI, GCA, GAPDH, MYBPC1, STAR, MDK, ADSL, MED6, HDAC9, RPS4Y1, CHL1, ARPP19, LMNB1, PRKAG1, MED7, EBAG9,
MRPL15, LMO4, PIR, DAZAP2, CRIPT, CARHSP1, EIF1AY, PTX3, PIP5K1A, MAX, HILPDA, MEF2C, TACSTD2, ZDHHC6, KYNU, SLN, EFEMP1, CDC20, CFI, SPRR3, WFDC2, ADA, HSPA8, RPP40, CD52,
FJX1, LMO2, PEX2, TDP1, SRPX2, CDC42, F2RL1, HS2ST1, FLI1, PROM1, C7, MED28, KLHDC8A, ZSCAN18, WNT5A, SELL, PTPRZ1, NDP, B3GNT2, CHI3L1, LY75, SH3YL1, DLST, PPBP, UGP2,
PLEKHF2, UQCRC2, CD200, PRKAR2B, IL2RG, ADH5, RESF1, CPM, IL10RB, TSC22D1, PDIA3, CNR1, IL1R1, MRPL17, SCGB2A1, DOK5, LSM1, SSBP2, MMD, ALDH1A3, CXCL5, HSPD1, RAD23B, SCG5, DHRS3,
CHEK2, NQO1, MAP2K6, AK4, EIF5A, TMT1A, HBD, KRT19, SCRG1, GOLGA7, ERAP2, ALCAM, RMDN1, FXYD3, IDH2, ZNF586, NUP37, SERPINE2, NAT1, TFRC, MUC16, CD9, ATF3, CLDN10, PRKRA,
MB, CSTA, COMMD10, LTBP1, ALDH5A1, ATP6V1D, DLK1, IGFBP2, ERP44, SLPI, TCEA1, TMOD1, ATG5, STAT3, COG5, ZNF274, EIF3I, C1QBP, SELENOT, RRS1, ACADM, IL15, NRIP3, BCL2A1, RAB11FIP1,
PNO1, LTF, CLDN7, RMND1, RBBP4, COLEC11, HSD11B1, TPBG, TXNDC9, PLP1, RBP1, RARRES1, PEG3, DHRS9, BCL11A, TLR5, MAGEA3, EAF2, KRT23, GATM, PRPF4, LCN2, PLPBP, SERPINA3, CALB1,
S100A12, COG7, PEA15, ANXA1, GPM6B, TNFAIP3, GLIPR1, SORL1, NDUFB5, DCK, GJA1, IL1R2, SNCAIP, CD59, SLC35A5, DNMT3A, PLIN3, TRAM1, TRMT2B, ADD3, TPM4, PRKCQ, ATP6V1H, ENC1, PLGRKT,
FKBP5, DNAJC7, HBB, MDFIC, RCN1, HSDL2, S100P, TMEM38B, TSPAN6, LY96, FABP7, ERLIN2, CDKAL1, PHLDA1, PI3, DEPTOR, EVI2A, CASP4, TCF21, TBC1D15, TMEM47, MPO, FAR2, QRSL1, FOXL2,
S100A9, STEAP1, CXCL8, LAPTM5, IKBKE, CTSS, AZIN1, PHACTR1, RRAGD, PUF60, NUDT9, SLC15A2, ASH2L, JPT2, KRT13, KRCC1, PADI2, BCAT1, GABRP, RSL1D1, NREP, CASP1, GLDC, MAL, TREM1

Down-regulated or lower (243):
AMOTL2 ENAH LOXL1 ZC3HAV1 SOX9 EIF3B ACSL1 A2M ASPN SUGP2 TCTA DLC1 PTGER4 MYO1B PTN GALNT11 AZGP1 C1QA SNX7 SCGB2A2 SEMA6A SLC39A14 ZNF512B KRT14 PPARG
DSP FBLN2 IFI27 ENPP2 TFF1 ADAR TPSB2 PLXND1 FAXDC2 MAF SPOCK1 LGR4 DPT TM9SF3 SEMA3C GNAS FARP1 FBLN1 ARHGAP29 ID1 LIMCH1 SIK1 ZBTB20 SIDT2 SETBP1
SLC25A1 IFI44L TSPAN4 PAN2 FAM50A SOX11 IVD JAG1 STK39 KMT2B RASA4 KDR IRS2 MMP1 ANGPTL2 NFATC3 RBBP6 AKAP8 NXN ARHGEF10 DAB2 BMP2 REEP1 MICALL2 S100A10
TIMM13 MICAL1 VWF CCN3 MXRA5 PLD3 ARHGAP44 MGLL DAAM2 KIAA0930 ZZEF1 EGFL6 CSAD PIEZO1 PILRB KLF4 COL5A1 TNS3 ISG15 MYH9 PMP22 CIT SEMA5A IGF2R ADGRF5
SFTPB COL9A2 GOLGA8H SMARCC2 SNRNP70 FABP4 TTC39A TACC2 PLIN1 IGHMBP2 RGS5 UBR4 DUSP7 PER3 SMAD7 AKT1 COL4A2 INPP4B TGM2 RNF128 REPIN1 INHBB MX1 DYNC2H1 HELZ
COMP LYST HSPB8 PGF DNAJB2 TRIO TXLNA MAP4K5 PRPF3 FASN LSM5 EDNRA DEGS1 PLEKHM1 CCL19 BASP1 ARAP1 RET IRS1 AKAP9 FIS1 PRKD2 EML3 SLCO4A1 PLK2
CAV1 SMC1A TBCD PNISR RBPJ PLXNB1 ABCB1 ATP9A RGS16 CTSK GATA2 COL16A1 ADH1B SNRNP200 RBPMS MXRA7 DDAH1 SIGLEC1 CDK5RAP3 CCL4 AP3D1 ATP6V0E2 ACKR1 NAPA YBX1
GNA11 MET EIF4H EPB41L3 NCOR2 TIMP3 FHL1 FSTL1 SH3BP4 HSPA1A ADIRF IMPDH1 NKG7 IRAK1 TPSAB1 BEX1 STK26 SNAI2 APOLD1 TAX1BP3 MTA1 TBX3 GNG11 TENT5A CXCL14
RPRD2 EPS8L2 FMOD CXCL13 MLPH ST3GAL5 MED13 PXDC1 HIP1R BCAM RBCK1 MARCKS LAMB1 GOLGA8A APOD BAZ2A PLCB3 SDC3 CXCL9 GPX3 TGFBI ZDHHC11 TNFRSF10B ACTN4 SYCP2
PI4KB VAMP1 CCN1 TMEM176B LPCAT1 KRT17 NPIPA1 FKBP11 TRPM4 SPATA20 TBC1D16 DROSHA L1CAM KPNB1 PGAM1 LAMA5 KIF5B SETD5
